Organism: Rattus norvegicus
Source: Enrichr library DrugMatrix
Set type: genes differentially expressed in rat or human cells and tissues after a compound
Resource: https://ntp.niehs.nih.gov/drugmatrix/

Up-regulated or higher (284):
A2m, Abca8a, Abcb11, Abcc2, Abhd2, Ace, Acly, Acox1, Acss2, Acta2, Adamts1, Adh1c, Adhfe1, Adora3, Adtrp, Afg3l2, Ak2, Alad, Anapc2, Ang, Anpep, Aox1, Apcs, Apoa1, Apoa2,
Apoa5, Apoc1, Araf, Arl1, Arl8b, Tat, Atf3, Atp1b1, Atp5f1a, Atp5f1d, Atp5mf, Atp5po, Avpr1a, Azgp1, Baat, Bag3, Bckdhb, Btg2, C3, C4bpa, C9, Cbs, Ccl6, Cd14, Cd74,
Cept1, Chka, Chst10, Cideb, Cldn3, Cltc, Cnot10, Copb2, Cox18, Cox7b, Cpn1, Cpq, Crmp1, Crot, Cth, Ctsl, Cyb5a, Cyp17a1, Cyp2c22, Cyp2c6, Cyp2e1, Cyp2j3, Cyp51, Cyp7a1, Ddhd1,
Ddx27, Decr1, Depp1, Desi2, Uox, Dohh, Dpys, Ebp, Echdc1, Ehhadh, Eif4e, Enc1, Enpp3, Ephx1, Etfb, F10, Fabp1, Fabp7, Fads1, Fads2, Fah, Fahd2a, Fasn, Fbp1, Fetub,
Fgb, Fgf9, Fth1, G6pc1, G6pd, Gadd45a, Gck, Gda, Ggh, Ghr, Gjb1, Glod5, Glul, Gmppa, Got2, Grhpr, Gsr, Gsta2, Gstt3, Herpud1, Hhex, HIAT1, Hmga2, Hmgcr, Hmgcs1,
Hmgn1, Hnrnpk, Hp, Hpn, Hsd3b7, Hspa8, Id2, Idi1, Ifrd1, Igfbp2, Il6r, Insig2, Itih4, Jun, Jup, Kat2b, Klf6, Kmo, Kmt2b, Lrp11, Lrpprc, Lurap1l, Lypla1, Mal2, Map3k12,
Mat1a, Me1, Mfsd2a, Mgat1, Mgat4b, Minpp1, Mrpl16, Msmo1, Mtarc1, Mtarc2, Mvd, Mxd4, Myc, Ncl-ps1, Ndel1, Nfe2l2, Ninj1, Nit2, Nme1, Npm1, Nr1h4, Nsdhl, Nudt4, Nupr1, Ola1,
Orm1, Osbpl9, Osgin1, Pah, Pcbp1, Pck1, Pdk1, Pdk4, Pdlim1, Pecr, Per1, Pkdcc, Plbd1, Plg, Plpp3, Pmvk, Pnrc1, Polg2, Pon1, Ppp2ca, Prdx1, Prodh1, Prodh2, Psma4, Psmb10,
Psmb3, Psmc4, Psme1, Ptpn21, Pxmp2, Rack1, Rbbp7, Rdh7, RGD1309362, RGD1561181, RGD1565157, Rnase4, Rnaset2, Rnf139, Rpl10, Rpl10a, Rpl12, Rpl29, Rpl32, Rpl39, Rps11, Rps15, Rps3a, Rps5, Rps6,
Rufy3, Sc5d, Scp2, Sdc2, Sdcbp, Sdhb, Sephs2, Serp1, Serpina11, Serpina3n, Serpind1, Serping1, Shmt2, Sik1, Slc10a1, Slc22a7, Slc38a2, Slpi, Smad4, Smad5, Srd5a1, St3gal6, Stbd1, Sub1, Sult1e1,
Sumo3, Tardbp, Tceal8, Tcp1, Tfrc, Tgm2, Tgoln2, Thbs4, Tmem135, Tmem14c, Tmem150a, Tmem176a, Tnf, Tnfrsf12a, Tob2, Tpt1, Trak2, Tsc22d1, Tsc22d2, Tsc22d3, Tsku, Tst, Ubald1, Ube2g2, UGT1A6,
Upb1, Uqcrh, Vkorc1, Vtn, Wbp1l, Wfdc2, Ybx1, Ywhah, Zfp36l1

Down-regulated or lower (316):
Aadac, Abcc6, Abhd14b, Acaa1b, Acaa2, Acad8, Acadl, Acadm, Acadvl, Acp2, Adi1, Adipor2, Adra2b, Agxt2, Ahcy, Aif1, Akr1c14, Akr1d1, Akr7a3, Alas2, Alb, Aldh3a2, Amacr, Amfr, Ankrd46,
Arg1, Arhgef19, Asgr1, Asgr2, Atp5f1c, Atp5mc1, Atp5mc2, Atp5mc3, Atp6v0b, Atp6v1c1, Babam2, Bcas2, Bmp1, Bola1, Bri3, Bsg, Btbd1, Bzw1, C13h1orf115, C18h18orf32, C1h19orf12, Ca3, Ca5a, Calm3, Canx,
Capn15, Cbr4, Cd302, Cdc42, Cdc50a, Cdh17, Cdip1, Cdk1, Cdo1, Cela1, Ces1c, Cfi, Churc1, Cib2, Cisd1, Clns1a, Clp1, Cnpy3, Commd5, Copa, Cops9, Cox7a2l, Cpb2, Cpne8, Crym,
Csad, Cul3, Cyp1a2, Cyp2a2, Cyp2c11, Cyp3a18, Dcxr, Ddc, Ddx6, Derl1, Dexi, Dgat2, Dhrs1, Dhtkd1, Diaph1, Dmac1, Dnaja2, Echdc2, Echs1, Eci3, Eef1b2, Egln1, Ei24, Eif2s2, Eif5,
Emc3, Enpp1, Enpp2, Entpd4, Ephx2, Ethe1, Exosc5, Fam98a, Fbxo9, Fcgrt, Fkbp11, Fmo5, Ftcd, G0s2, Gabarap, Gadd45gip1, Galnt11, Gamt, Gc, Gchfr, Gdf15, Gdi2, Glyatl2, Gnb1, Gne,
Grpel1, Gstm1, Gsta3, Guk1, Gusb, Hacl1, Hao2, Hrg, Hsd17b2, Hsd17b6, HSD3B, Hspa5, Hspe1, Ibsp, Igfbp3, Immt, Inhbe, Inmt, Isca2, Itih3, Itm2c, Jade1, Khk, Pnp, Lamp2, Lamtor2,
Lamtor4, Larp4b, Lcat, Ldhd, Lias, LOC120101643, LOC685548, Lrpap1, Manf, Maob, Map2k5, Marchf6, Mat2b, Med25, Mgmt, Mgst1, Micos10, Mif, Mpc1, Mpp1, Mrfap1, Mrpl15, Mrpl28, Mrpl9, Mrps23,
Mrps24, Mrps25, Mrps33, Mrps5, Mrps7, Msl2, Msrb1, Mterf4, Napa, Ndufb11, Nedd8, Nit1, Nme2, Nme3, Nptxr, Nqo1, P4hb, Pbld1, Pccb, Pdcd6ip, Pdia3, Pdia4, Perp, Pfdn1, Pfdn5,
Pgam1, Pgk1, Pgrmc1, Pigr, Pklr, Plbd2, Plcg1, Plin3, Pmpca, Pold4, Polr2g, Polr2i, Pop5, Ppa1, Ppp1r3c, Prph, Psma6, Psmb7, Psmd2, Psmd4, Psmd6, Psmg1, Ptcd3, Pxmp4, Pyroxd2,
R3hdm2, Rab11a, Rab29, Rarres2, Rbpms2, Rcbtb2, Rdh16, Reep6, Rexo2, Rida, Rmnd5a, Rnf10, Rpl23, Rps10, Rps17, Rps20, Rpsa, Sar1b, Scn4a, Sdf2l1, Sdf4, Sdhd, Sec11a, Sec11c, Sec22b,
Selenof, Selenoh, Selenoi, Selenow, Serpina3c, Sert1, Sf3b2, Slc22a1, Slc22a18, Slc25a10, Slc25a30, Slc37a4, Slc38a3, Slc46a1, Slco2b1, Smim14, Smpd1, Snw1, Sparc, Spp2, Ssna1, Ssr2, Stac3, Stap2, Stat2,
Stmn1, Stmp1, Sult1a1, Swi5, Tacr1, Tbca, Tfam, Thada, Timm10, Timm23, Tm4sf4, Tmbim6, Tmed2, Tmed7, Tmed9, Tmem147, Tmem205, Tmem218, Tmem256, Tmem50a, Tmt1a, Tprg1l, Tram1, Ttn, Tubb4b,
Txn1, Tyrobp, Ube2b, Ubl4a, Ufsp2, Ugdh, Ugp2, Ugt2b15, Urod, Use1, Vps25, Washc3, Xylb, Yipf1, Yrdc

Set: Oxymetazoline-0.5 mg/kg in Water-Rat-Liver-3d
